# Futibatinib_SW 900

Organism: Homo sapiens
Source: Harmonizome dataset Tahoe Therapeutics Tahoe 100M Perturbation Atlas
Set type: drug perturbation
Association: gene-drug perturbation associations by differential expression of gene following drug perturbation
Measurement: gene expression by RNA-seq

Futibatinib perturbation in SW 900 cell line (Tahoe Therapeutics)

Increased expression (100):
- NRG1 (neuregulin 1)
- HMGA2 (high mobility group AT-hook 2)
- FN1 (fibronectin 1)
- STC2 (stanniocalcin 2)
- EFNA5 (ephrin A5)
- P4HB (prolyl 4-hydroxylase subunit beta)
- MRPS6 (mitochondrial ribosomal protein S6)
- LIMCH1 (LIM and calponin homology domains 1)
- KCNMA1 (potassium calcium-activated channel subfamily M alpha 1)
- GRB10 (growth factor receptor bound protein 10)
- SLC5A3 (solute carrier family 5 member 3)
- PHLDA1 (pleckstrin homology like domain family A member 1)
- GBE1 (1,4-alpha-glucan branching enzyme 1)
- HIPK2 (homeodomain interacting protein kinase 2)
- DCBLD2 (discoidin, CUB and LCCL domain containing 2)
- TMEM156 (transmembrane protein 156)
- INTS6 (integrator complex subunit 6)
- SLC35F3 (solute carrier family 35 member F3)
- AKAP12 (A-kinase anchoring protein 12)
- GLIS3 (GLIS family zinc finger 3)
- ZFP36L1 (ZFP36 like 1 zinc finger CCCH-type)
- RAI14 (retinoic acid induced 14)
- APBB2 (amyloid beta precursor protein binding family B member 2)
- DOCK5 (dedicator of cytokinesis 5)
- LOXL2 (lysyl oxidase like 2)
- ABR (ABR activator of RhoGEF and GTPase)
- CNIH3 (cornichon family AMPA receptor auxiliary protein 3)
- IMMP2L (inner mitochondrial membrane peptidase subunit 2)
- TENM4 (teneurin transmembrane protein 4)
- MTSS1 (MTSS I-BAR domain containing 1)
- FLNB (filamin B)
- PRKCA (protein kinase C alpha)
- HIVEP2 (HIVEP zinc finger 2)
- IGFBP3 (insulin like growth factor binding protein 3)
- SAMD4A (sterile alpha motif domain containing 4A)
- TGFA (transforming growth factor alpha)
- FOSB (FosB proto-oncogene, AP-1 transcription factor subunit)
- RABGEF1 (RAB guanine nucleotide exchange factor 1)
- ZHX2 (zinc fingers and homeoboxes 2)
- AHRR (aryl hydrocarbon receptor repressor)
- EGFR (epidermal growth factor receptor)
- MAML2 (mastermind like transcriptional coactivator 2)
- SERPINE2 (serpin family E member 2)
- POU2F2 (POU class 2 homeobox 2)
- SEMA4A (semaphorin 4A)
- PLCB1 (phospholipase C beta 1)
- ST3GAL1 (ST3 beta-galactoside alpha-2,3-sialyltransferase 1)
- LRMDA (leucine rich melanocyte differentiation associated)
- NALF1 (NALCN channel auxiliary factor 1)
- LOX (lysyl oxidase)
- LRRC23 (leucine rich repeat containing 23)
- GPC6 (glypican 6)
- NPAS2 (neuronal PAS domain protein 2)
- TNS3 (tensin 3)
- RAD51B (RAD51 paralog B)
- FTH1 (ferritin heavy chain 1)
- ITGA1 (integrin subunit alpha 1)
- GPATCH2L (G-patch domain containing 2 like)
- AGAP1 (ArfGAP with GTPase domain, ankyrin repeat and PH domain 1)
- TMEM165 (transmembrane protein 165)
- KCNQ5 (potassium voltage-gated channel subfamily Q member 5)
- DNAH5 (dynein axonemal heavy chain 5)
- TNRC6C (trinucleotide repeat containing adaptor 6C)
- NFATC2 (nuclear factor of activated T cells 2)
- VEGFC (vascular endothelial growth factor C)
- CADM1 (cell adhesion molecule 1)
- MCL1 (MCL1 apoptosis regulator, BCL2 family member)
- MGAT5 (alpha-1,6-mannosylglycoprotein 6-beta-N-acetylglucosaminyltransferase)
- FHIT (fragile histidine triad diadenosine triphosphatase)
- ZC3HAV1 (zinc finger CCCH-type containing, antiviral 1)
- PLIN2 (perilipin 2)
- ZFYVE28 (zinc finger FYVE-type containing 28)
- HDAC9 (histone deacetylase 9)
- ITPR1 (inositol 1,4,5-trisphosphate receptor type 1)
- CCSER1 (coiled-coil serine rich protein 1)
- TSHZ2 (teashirt zinc finger homeobox 2)
- SHC3 (SHC adaptor protein 3)
- SCD (stearoyl-CoA desaturase)
- FGF18 (fibroblast growth factor 18)
- AGPAT4 (1-acylglycerol-3-phosphate O-acyltransferase 4)
- NDRG1 (N-myc downstream regulated 1)
- RANBP17 (RAN binding protein 17)
- SPIRE1 (spire type actin nucleation factor 1)
- ITGA3 (integrin subunit alpha 3)
- BCL9L (BCL9 like)
- CRTAC1 (cartilage acidic protein 1)
- NAV1 (neuron navigator 1)
- PITPNC1 (phosphatidylinositol transfer protein cytoplasmic 1)
- TAS2R14 (taste 2 receptor member 14)
- MYOF (myoferlin)
- N4BP2L2 (NEDD4 binding protein 2 like 2)
- CLIP2 (CAP-Gly domain containing linker protein 2)
- CCDC138 (coiled-coil domain containing 138)
- CTBP2 (C-terminal binding protein 2)
- PRH1 (proline rich protein HaeIII subfamily 1)
- LPCAT1 (lysophosphatidylcholine acyltransferase 1)
- DPYD (dihydropyrimidine dehydrogenase)
- SOX5 (SRY-box transcription factor 5)
- POTEF (POTE ankyrin domain family member F)
- JARID2 (jumonji and AT-rich interaction domain containing 2)

Decreased expression (100):
GAPDH, MT2A, HSPA5, NAMPT, FTL, HIF1A, NPM1, CXCL8, CANX, ERO1A, AHR, VIM, PTGS2, RBPJ, RPS6, NAP1L1, PABPC1, OGA, RNF145, RICTOR, EPS8, B2M, PTMA, PRRC2C, HLA-B,
MARCHF6, NEK7, RBM39, TMSB10, RPS19, KMT2E, WAC, RPLP1, WDR45B, KDM3A, RAD21, RPL26, HNRNPH1, ARL6IP1, HSP90B1, SEPTIN7, RLF, RPS12, TPI1, CENPF, RAB1A, SUCO, TPT1, UBR5, HELZ,
TFG, ARID4B, HNRNPU, RACK1, HNRNPA2B1, TPR, EXT1, CYP1B1, ZNF292, MAP3K2, KDM5B, MAP4K5, ITGB1, RPL11, MIS18BP1, PSMD14, PGK1, RPS29, RPS8, YBX3, RPS27A, PELO, HSP90AB1, RPL19, GOLGA4,
RHEB, S100A10, RPL30, UBE2D3, S100A6, NFAT5, COG5, RPL37A, NPEPPS, PPP2R2A, TAF1D, CLINT1, YBX1, ELL2, ETNK1, USP3, RPS20, SPTBN1, DHX15, RPL35A, PNISR, ACBD3, MATR3, SOD2, NIPBL
